Organism: Mus musculus
Source: Enrichr library RNAseq Automatic GEO Signatures Mouse
Set type: genes differentially expressed between conditions of a GEO RNA-seq study

Up-regulated or higher (250):
A2m Acadvl Actg1 Adm Ahnak Ajuba Aldoc Amotl2 Ankrd37 Anxa2 Apoe Arhgap27 Arhgap29 Asns Atp6v0a1 Atxn7l2 B2m B3gnt7 Bcam Bdnf Bhlhe40 Bhlhe41 Bsg C3 Ca12
Ca2 Carmil2 Ccn1 Ccng2 Ccni Cd68 Cdh1 Cdhr1 Cdkn1b Cfap65 Cldn6 Cldn7 Cln5 Clu Cnn2 Col7a1 Colec12 Coxfa4l2 Cripto Cryzl1 Csrp1 Cth Ctsl Cyb5r1 Ddit4
Dhrs7 Dlc1 Dnajb14 Dok2 Dqx1 Dsg2 Dtx3l Dusp3 Egln1 Egln3 Elmo3 Enpp5 Epcam Epha1 Erap1 Erbb3 Ero1a Espn Esrp1 Etv5 Ezh1 Fabp3 Fgfbp1 Flnb Flot1
Fosl2 Ftl1-ps1 Ftl1-ps2 Ftl2-ps Fut1 Gabbr1 Gadd45b Gbe1 Gbp2 Gbp2b Gbp3 Gm14176 Gm15899 Gm3411 Gm3488 Gm5931 Gng3 Gprc5c Grb7 Gzf1 H2-Ab1 H2-D1 H2-Q4 Herc6 Hexim1
Hmox1 Hspb1 Ier3 Ifi30 Ifih1 Impact Irf1 Irgm1 Itga3 Jun Kbtbd2 Kcmf1 Kdm4c Khnyn Kif1a Klf6 Klf9 Klhl4 Krcc1 Krt18 Krt19 Krt8 Lipg Litaf Llgl2
Loxl2 Lrp2 Maff Mapk3 Marveld2 Me2 Mex3d Mme Mnt Mov10 Mpp2 Mrpl24 Mt1 Mthfd1l Myadm Myh9 Myl6 Myl6b Naga Nampt Nars1 Ndrg1 Ndrg2 Nectin2 Neu1
Nid2 Nlrp12 Nme3 Nub1 Oasl2 Optn Orai3 Otub2 P2rx4 Parp9 Pawr Pck2 Pfkfb3 Pfkp Phf10 Phgdh Phlda2 Pik3cb Pim1 Pkp2 Plaat3 Plcxd1 Plekha1 Plekha2 Pltp
Pmvk Pou2f3 Ppp1r2-ps2 Prcp Proser2 Prss23 Prss8 Psat1 Psmb10 Psmb8 Psme1 Psme2 Pvr Rgs11 Rnf128 Zfp36 Rnf213 Rpl22l1 Rpl41 Rpl9-ps6 Rps25-ps1 Sars1 Sdr39u1 Sema3c Sema3e
Sema6b Serpine1 Sfn Sgk3 Spp1 Slain1 Slc16a3 Slc2a1 Slc2a3 Slc30a3 Slc40a1 Slc5a5 Smim14 Sncb Sparc Spint2 Sptbn2 Stc1 Stc2 Steap3 Stx3 T Tagln Tagln2 Tap2
Tapbp Tbl2 Tes Tfcp2l1 Thbs1 Tmem45a Tmsb10 Tmsb4x Tnfrsf1b Tnk1 Tox4 Tpm1 Trib3 Trim12c Tuba4a Tubb2b Uap1l1 Uba52rt Upp1 Usp11 Vasn Xaf1 Zc3hav1 Zfp97 Zkscan17

Down-regulated or lower (250):
Tmem151b, Map3k20, Ncam1, Rbm38, Pitpnm2, Mat2a, Tcf3, Ltbp4, Trp53i11, Fabp7, Rprm, Gtf2a1, Slc19a2, Sox12, Sesn2, Ark2c, Rnd2, Setbp1, Pou6f2, Tgfbrap1, Svop, Pik3r3, Taok3, Pidd1, Tef,
Acss1, Urb1, Gm13123, Klhl26, Trp73, Gm37988, En1, Thra, Ppp1r10, Lrrn2, Nynrin, Abat, Kcnh2, Gnai2, Sall2, Ckb, Serpine2, Ak1, Utp14b, Six6, Gm45234, Tmem63b, Dcxr, Fgfr2, Akt1s1,
Cxxc4, Itga6, Dnajb5, Zfta, Enc1, Smad7, Adgrb2, Sema3a, Sfrp1, Dlgap3, Cbln1, H2ax, Zfp365, Nrxn2, Ptk7, Zfpm1, Susd6, Tenm4, Sgsm2, Zmat3, Trp53inp1, Maml3, Vgf, Palm, mt-Nd2,
Notch3, Col5a1, Trio, Rxra, Pgpep1, Ptbp2, Inka2, Dysf, Rasa3, Clip3, Ptn, Map4k4, Lrrc3, Akt1, Spred3, Mtch1, Frmd8, Plcd4, Ski, Pak3, Cdr2l, Zfp362, Sulf2, Jph4, Septin3,
Cdh2, Cox6b2, Pnkd, Tcf7l1, Igdcc4, Epha4, Armc5, Aff3, Gm4735, Ptprs, Septin5, Cntfr, Sdc1, Cdh22, Wdr6, Gm29216, Zfp423, Cdkn1a, Pycr2, Ano3, Gm2956, Irx3, Slc10a7, Mapkapk3, Igfbp5,
Fam171a2, Midn, Mxra7, Sorcs1, Epb41l3, mt-Nd6, Glcci1, Etv6, Psrc1, Unc5a, Celf5, Rtn4rl1, Aen, Sox2, Ldb1, Traf4, Klhdc8b, Dlg5, Tnrc18, Ezr, Def6, Igfbp4, mt-Nd4l, Ngfr, Ptp4a3,
Gsn, Sox13, Gbx2, Camk2b, Ei24, Smox, Tmem229a, Tex21, Msi1, Id2, Dnai1, Arap2, Golm1, Mcam, Gse1, Chst3, Enho, Gm15583, 1500009L16Rik, Eif4g3, Vcan, Atp1b2, Gm16042, Patz1, Ier5l,
Gtf2i, Ctnnb1, Cracd, Prickle1, Ccnd2, Ccng1, Abtb3, Cplx2, Fgfr1, Moap1, Prmt8, Cdk5r2, Mfap4, Sh3pxd2b, Rap2b, Plk2, Btg2, Trim35, Col2a1, mt-Nd4, Irf2bpl, Zfp385a, Col18a1, Adgrl1, Zbtb12,
Dido1, Ebf4, Zfp219, Got1l1, Tmem50b, mt-Nd1, Cpt1c, Cluh, Efnb1, Nova1, Tnfrsf19, Peg12, Ass1, Cdh6, Igfbpl1, Syt7, Chst15, Kif26a, Auts2, Synm, Fam53b, mt-Nd5, Nkx6-1, Nova2, Tulp4,
Cemip2, Gad2, Rgma, Zfp316, Igdcc3, Sez6, Baiap2, Phlda3, Rnf169, Tnrc6c, Fzd10, Ttc28, Lemd1, Ncoa5, Scrn1, mt-Co1, Ctnnd2, Sox1, Zfhx2, Eda2r, Gtse1, mt-Cytb, Zfp521, Dtx4, Cbx2

Gene list: Reveal Shared Attributes Oct4 GSE62357 1
Study: GSE62357
